# EPHB4

Organism: Homo sapiens
Source: Harmonizome dataset CM4AI KOLF21J CRISPRi Gene Perturbation Atlas
Set type: gene perturbation
Association: gene-gene perturbation associations by differential expression of gene A following perturbation of gene B
Measurement: gene expression by RNA-seq

EPH receptor B4. Ephrin receptors and their ligands, the ephrins, mediate numerous developmental processes, particularly in the nervous system. Based on their structures and sequence relationships, ephrins are divided into the ephrin-A (EFNA) class, which are anchored to the membrane by a glycosylphosphatidylinositol linkage, and the ephrin-B (EFNB) class, which are transmembrane proteins. The Eph family of receptors are divided into 2 groups based on the similarity of their extracellular domain sequences and their affinities for binding ephrin-A and ephrin-B ligands. Ephrin receptors make up the largest subgroup of the receptor tyrosine kinase (RTK) family. The protein encoded by this gene binds to ephrin-B2 and plays an essential role in vascular development. [provided by RefSeq, Jul 2008] (NCBI Entrez Gene Database, 2050)

Increased expression (244):
ZNF98, TXLNB, ZNF492, SACK1A, SLC46A2, IGFL3, BTN1A1, PDIA2, PON1, HES3, SLC4A9, RASL10A, ALK, SYCP2, MS4A6E, SIX6, OR5P3, HLF, HMGCLL1, LY86, CFAP70, KIRREL2, SELPLG, PKD1L1, RRAD,
USP50, DLL4, LGR5, SPINK13, CRYGN, SPN, GSTT2, TDO2, NWD2, CNDP1, PTGER1, BIRC3, IL5RA, QRFPR, FOXR1, SPOCD1, TUBB8, SCNN1G, ACSL5, SFXN3, SLC23A3, SLC23A1, LEP, COXFA4L3, CD300LF,
VN1R1, DUSP9, RSPH4A, NEURL2, ADRB1, GC, RASD1, CNGA2, DYNAP, SMIM41, LOC122539214, SPMIP10, DRC5, DNAAF19, TNS1-AS1, AGA-DT, IFT70B, ATP5MGL, DIPK1C, PLAAT4, GUCY1A1, DLK2, IL16, LOC107986837, CCR6,
POLR2J2, TNFRSF19, WDR38, RHOXF2, KLHL33, NKX2-5, PCDHA8, OR2A25, NR1I3, LRIT3, LRRC73, OR10AG1, IL1R2, MYOC, LYLDT1, REC114, MYH13, AWAT1, TFEC, GOLGA7B, FPR1, TMIGD2, BRDT, SPHKAP, CLIC2,
TNR, HTR1B, BTNL8, CRYBB2, ACSBG2, NT5C1B, MYF6, PENK, ECM1, C1orf105, NYX, OR9Q1, OPRK1, DAW1, IL17REL, CCDC158, MAP3K19, TMEM61, WFDC8, TEKT5, KISS1, RGCC, EMILIN1, GLB1L2, ANKRD20A1,
LY96, ZNF843, COL9A2, SEC14L6, LYL1, SPINK9, KCNF1, MAMLD1, CYS1, NT5DC4, FAM209B, APBB1IP, GLRB, ITGA10, NAT2, OR6B1, PASD1, KCNA5, THEM5, GALNT5, TMEM255A, AGBL4, HTR4, RGPD5, SMPD3,
PADI4, MAGEC3, IL27, AOC1, GGN, KLHDC1, C10orf105, CSF3R, TBC1D28, SGCA, LPAR5, PRRX1, NOTCH4, KCNA7, PRSS21, AKR1B15, GLIPR1, RIN1, LRRC24, SPOCK2, SLC17A6, OR14A16, SPTB, MAN2B2, PMM1,
BCAS3, KLHL4, GLS, NDUFA10, SEMA3C, EPHA8, KPNA5, RAB2B, ILK, ZNF365, ZNF222, NSFL1C, PYROXD2, MTMR1, KMT2B, SLCO2A1, SLITRK3, SGF29, MPI, H2AC13, THOC6, ALDH5A1, IL1RAPL2, CARD6, SFRP2,
OGN, SLC30A6, MRPL9, TMEM214, ATP5F1D, RAB11FIP3, PEX2, FDXR, PAN3, C19orf53, RAC2, ZNF554, COL7A1, CDK13, LYPLA2, TRIM14, ZNF808, HIVEP2, MMP16, PPIL1, KATNIP, CLDN10, KMT2D, OPHN1, PDLIM5,
TRIM62, CACNA1B, DLGAP5, HUS1, RSRC1, CFAP95, CNIH1, METTL13, SMCHD1, SNX5, UCK2, PEX14, SOWAHC, VSIG1, FRZB, LARGE1, CLDN20, ACIN1, BUB1

Decreased expression (149):
- RHBG (Rh family B glycoprotein)
- HARBI1 (harbinger transposase derived 1)
- INTS5 (integrator complex subunit 5)
- CHRNB2 (cholinergic receptor nicotinic beta 2 subunit)
- CRYGS (crystallin gamma S)
- IFI6 (interferon alpha inducible protein 6)
- CRIP1 (cysteine rich protein 1)
- PARP10 (poly(ADP-ribose) polymerase family member 10)
- ZSCAN25 (zinc finger and SCAN domain containing 25)
- SLC10A3 (solute carrier family 10 member 3)
- SCIN (scinderin)
- BTK (Bruton tyrosine kinase)
- PPEF1 (protein phosphatase with EF-hand domain 1)
- TICAM1 (TIR domain containing adaptor molecule 1)
- ACAN (aggrecan)
- CYP3A43 (cytochrome P450 family 3 subfamily A member 43)
- SGSH (N-sulfoglucosamine sulfohydrolase)
- IL32 (interleukin 32)
- TMEM81 (transmembrane protein 81)
- ACADL (acyl-CoA dehydrogenase long chain)
- FAM194C (family with sequence similarity 194 member C)
- CA7 (carbonic anhydrase 7)
- BMI1 (BMI1 proto-oncogene, polycomb ring finger)
- SAMD10 (sterile alpha motif domain containing 10)
- CD70 (CD70 molecule)
- ZNF446 (zinc finger protein 446)
- NUTF2 (nuclear transport factor 2)
- PLPPR4 (phospholipid phosphatase related 4)
- CARMIL3 (capping protein regulator and myosin 1 linker 3)
- CMKLR2 (chemerin chemokine-like receptor 2)
- RSPH14 (radial spoke head 14 homolog)
- TLR5 (toll like receptor 5)
- OAS3 (2'-5'-oligoadenylate synthetase 3)
- KCNJ2 (potassium inwardly rectifying channel subfamily J member 2)
- VSTM2L (V-set and transmembrane domain containing 2 like)
- SYNPO2L (synaptopodin 2 like)
- TRMT61A (tRNA methyltransferase 61A)
- FGF20 (fibroblast growth factor 20)
- ZNF853 (zinc finger protein 853)
- ZNF517 (zinc finger protein 517)
- ARHGDIG (Rho GDP dissociation inhibitor gamma)
- LOC124906010 (uncharacterized LOC124906010)
- ZCCHC18 (zinc finger CCHC-type containing 18)
- WFDC1 (WAP four-disulfide core domain 1)
- RELN (reelin)
- EPHA10 (EPH receptor A10)
- LRRIQ3 (leucine rich repeats and IQ motif containing 3)
- ABTB1 (ankyrin repeat and BTB domain containing 1)
- ADRA2B (adrenoceptor alpha 2B)
- MXRA5 (matrix remodeling associated 5)
- AOC2 (amine oxidase copper containing 2)
- HFE (homeostatic iron regulator)
- HSD17B1 (hydroxysteroid 17-beta dehydrogenase 1)
- UPK1A (uroplakin 1A)
- EXTL1 (exostosin like glycosyltransferase 1)
- DRD4 (dopamine receptor D4)
- NGB (neuroglobin)
- KLHL10 (kelch like family member 10)
- STAB2 (stabilin 2)
- NLRP14 (NLR family pyrin domain containing 14)
- BHMT (betaine--homocysteine S-methyltransferase)
- EPB41L4A (erythrocyte membrane protein band 4.1 like 4A)
- STEEP1 (STING1 ER exit protein 1)
- SLC9A9 (solute carrier family 9 member A9)
- GDPD2 (glycerophosphodiester phosphodiesterase domain containing 2)
- PRR14 (proline rich 14)
- ZNF630 (zinc finger protein 630)
- ZKSCAN4 (zinc finger with KRAB and SCAN domains 4)
- NEK10 (NIMA related kinase 10)
- GRM5 (glutamate metabotropic receptor 5)
- DUSP22 (dual specificity phosphatase 22)
- CCDC180 (coiled-coil domain containing 180)
- DTX2 (deltex E3 ubiquitin ligase 2)
- KLHDC10 (kelch domain containing 10)
- NTN4 (netrin 4)
- RAB19 (RAB19, member RAS oncogene family)
- COG8 (component of oligomeric golgi complex 8)
- C5orf63 (chromosome 5 open reading frame 63)
- DGKA (diacylglycerol kinase alpha)
- LIAT1 (ligand of ATE1)
- ZSCAN16 (zinc finger and SCAN domain containing 16)
- ATP11A (ATPase phospholipid transporting 11A)
- FXYD6 (FXYD domain containing ion transport regulator 6)
- CFAP77 (cilia and flagella associated protein 77)
- CCT6B (chaperonin containing TCP1 subunit 6B)
- ABCC8 (ATP binding cassette subfamily C member 8)
- KLF15 (KLF transcription factor 15)
- KALRN (kalirin RhoGEF kinase)
- NPTX2 (neuronal pentraxin 2)
- ZNF43 (zinc finger protein 43)
- FN3K (fructosamine 3 kinase)
- LIN7C (lin-7 cell polarity scaffold C)
- RRP12 (ribosomal RNA processing 12 homolog)
- PIGM (phosphatidylinositol glycan anchor biosynthesis class M)
- FHL1 (four and a half LIM domains 1)
- MARK4 (microtubule affinity regulating kinase 4)
- TOP3A (DNA topoisomerase III alpha)
- ZNF684 (zinc finger protein 684)
- CNN2 (calponin 2)
- SAXO1 (stabilizer of axonemal microtubules 1)
- MADCAM1 (mucosal vascular addressin cell adhesion molecule 1)
- H2AC16 (H2A clustered histone 16)
- SLC38A4 (solute carrier family 38 member 4)
- KBTBD8 (kelch repeat and BTB domain containing 8)
- DNAH11 (dynein axonemal heavy chain 11)
- PFN2 (profilin 2)
- ZFP28 (ZFP28 zinc finger protein)
- CPN1 (carboxypeptidase N subunit 1)
- MIIP (migration and invasion inhibitory protein)
- RNPEPL1 (arginyl aminopeptidase like 1)
- SEC23IP (SEC23 interacting protein)
- ELP5 (elongator acetyltransferase complex subunit 5)
- EOGT (EGF domain specific O-linked N-acetylglucosamine transferase)
- ZZZ3 (zinc finger ZZ-type containing 3)
- NDST2 (N-deacetylase and N-sulfotransferase 2)
- LRRTM3 (leucine rich repeat transmembrane neuronal 3)
- GOLT1B (golgi transport 1B)
- LRRC34 (leucine rich repeat containing 34)
- RNF217 (ring finger protein 217)
- ATP2A3 (ATPase sarcoplasmic/endoplasmic reticulum Ca2+ transporting 3)
- TMC5 (transmembrane channel like 5)
- VANGL2 (VANGL planar cell polarity protein 2)
- SLC37A1 (solute carrier family 37 member 1)
- PAPPA2 (pappalysin 2)
- MCMDC2 (minichromosome maintenance domain containing 2)
- RBP5 (retinol binding protein 5)
- MTFR1L (mitochondrial fission regulator 1 like)
- MAFB (MAF bZIP transcription factor B)
- AGMO (alkylglycerol monooxygenase)
- CBLN1 (cerebellin 1 precursor)
- COLEC11 (collectin subfamily member 11)
- ENKUR (enkurin, TRPC channel interacting protein)
- TIMP1 (TIMP metallopeptidase inhibitor 1)
- LSM14B (LSM family member 14B)
- WWC1 (WW and C2 domain containing 1)
- PLEKHG6 (pleckstrin homology and RhoGEF domain containing G6)
- DTNA (dystrobrevin alpha)
- PSPN (persephin)
- EXD1 (exonuclease 3'-5' domain containing 1)
- CAPN13 (calpain 13)
- KCNT2 (potassium sodium-activated channel subfamily T member 2)
- PBX2 (PBX homeobox 2)
- EEF1AKMT1 (EEF1A lysine methyltransferase 1)
- TTC4 (tetratricopeptide repeat domain 4)
- PI4K2B (phosphatidylinositol 4-kinase type 2 beta)
- OSBPL8 (oxysterol binding protein like 8)
- AMOT (angiomotin)
- ATP2C2 (ATPase secretory pathway Ca2+ transporting 2)
- CYP4V2 (cytochrome P450 family 4 subfamily V member 2)
